# FTH1

Organism: Homo sapiens
Source: Harmonizome dataset CM4AI KOLF21J CRISPRi Gene Perturbation Atlas
Set type: gene perturbation
Association: gene-gene perturbation associations by differential expression of gene A following perturbation of gene B
Measurement: gene expression by RNA-seq

ferritin, heavy polypeptide 1. This gene encodes the heavy subunit of ferritin, the major intracellular iron storage protein in prokaryotes and eukaryotes. It is composed of 24 subunits of the heavy and light ferritin chains. Variation in ferritin subunit composition may affect the rates of iron uptake and release in different tissues. A major function of ferritin is the storage of iron in a soluble and nontoxic state. Defects in ferritin proteins are associated with several neurodegenerative diseases. This gene has multiple pseudogenes. Several alternatively spliced transcript variants have been observed, but their biological validity has not been determined. [provided by RefSeq, Jul 2008] (NCBI Entrez Gene Database, 2495)

Increased expression (194):
SLC5A7, PDZD9, CXorf65, PAX3, SLC22A13, TNFSF13, CA6, SP7, ANKRD34A, RRAD, ABHD16B, SOX14, ADGRE3, CELF6, CABP4, CX3CL1, UGT1A1, DCAF4L1, INSM2, TM4SF4, ZNF556, SPP2, LVRN, ABCA4, SPAG8,
FGF6, SMCO3, CYP4B1, IGFN1, ZC2HC1B, CHRNB3, CRISP2, BMP3, CLEC5A, MAGED4, DLL4, S100A5, BFSP2, TAS2R10, PRDM13, CAPS, ZC3H11B, KRABD1, CCN6, FAM240B, ZNF726, ROPN1L, LOC124906892, TMPRSS6, OR51M1,
TAF1L, JAML, VXN, ELOA2, LRTM3, RHEX, SERTM2, TRIM75, H3C7, STPG3, CBLL2, COA8, OR7D2, HNF1A, PCDHA2, SECTM1, ACTL10, ATP13A5, OR2A25, TBX20, RAET1E, PDILT, NKX2-2, LIX1, C10orf67,
ACE2, ROPN1, GDF7, SLC9A3, SLAMF7, TLR8, IL6, C1orf162, SLC6A2, FOXS1, SMIM23, SEBOX, WFDC6, TMEM207, HAVCR1, FAM177B, SERINC4, IL36R, ADAMDEC1, FATE1, SMIM22, URAD, FBXO39, CABP7, MYF6,
KCNK9, NOG, CERKL, TMEM138, LMOD3, SIGLEC16, ZIM2, NCR3, QRFP, NMBR, POU4F1, KCNA5, CXorf58, ASTL, KLK4, P2RY13, DNTT, MS4A8, CHI3L2, NRIP2, CYP26B1, EPGN, PNLIP, CEACAM16, FOXG1,
ACKR2, ADGRF5, RNF224, CHAD, LAMP5, RP1, CD80, CGA, BANF2, GREM1, IL10RA, TMPRSS15, XCR1, OR51I2, C9orf57, TGM6, ARFGEF3, AGR2, CEACAM20, DNAJC22, TGM3, NRGN, ECM1, CHRDL2, MYOZ2,
RAG1, DEF6, SCAF4, BBS2, LGALSL, ZNF649, CCDC102B, SYNGR3, ZFAND3, ARHGEF33, CHKA, SEPTIN8, ADGRG3, POLR2J3, CARD18, LHFPL7, PDE8A, DTD2, MND1, WDR70, SLC12A6, KLK7, COMT, ACTC1, CCN1,
AJM1, SLC15A1, SOBP, PTTG1IP, KLHDC3, MTBP, ZSCAN30, INVS, RMC1, ZNF138, SACK1F, NR3C2, TPTE2, NELFB, MRPL43, RXFP1, MAT1A, XNDC1N, ACOT11

Decreased expression (78):
- FTH1 (ferritin heavy chain 1)
- DGAT2L6 (diacylglycerol O-acyltransferase 2 like 6)
- HES7 (hes family bHLH transcription factor 7)
- KLHL41 (kelch like family member 41)
- S100A14 (S100 calcium binding protein A14)
- HDAC2 (histone deacetylase 2)
- CERS3 (ceramide synthase 3)
- RGS11 (regulator of G protein signaling 11)
- KCNK7 (potassium two pore domain channel subfamily K member 7)
- EBF4 (EBF transcription factor 4)
- SH2D6 (SH2 domain containing 6)
- HS3ST6 (heparan sulfate-glucosamine 3-sulfotransferase 6)
- PTGDS (prostaglandin D2 synthase)
- PIK3C2G (phosphatidylinositol-4-phosphate 3-kinase catalytic subunit type 2 gamma)
- KCNE1 (potassium voltage-gated channel subfamily E regulatory subunit 1)
- C2CD4B (C2 calcium dependent domain containing 4B)
- WEE2 (WEE2 oocyte meiosis inhibiting kinase)
- ZC3H11C (zinc finger CCCH-type containing 11C)
- H3C13 (H3 clustered histone 13)
- WIF1 (Wnt inhibitory factor 1)
- GGTA1 (glycoprotein alpha-galactosyltransferase 1 (inactive))
- ADAP1 (ArfGAP with dual PH domains 1)
- TRPC7 (transient receptor potential cation channel subfamily C member 7)
- ALDH3A1 (aldehyde dehydrogenase 3 family member A1)
- SEL1L2 (SEL1L2 adaptor subunit of SYVN1 ubiquitin ligase)
- SERPINA5 (serpin family A member 5)
- KLHL35 (kelch like family member 35)
- HSPB6 (heat shock protein family B (small) member 6)
- TTLL2 (tubulin tyrosine ligase like 2)
- TAL2 (TAL bHLH transcription factor 2)
- F7 (coagulation factor VII)
- ZBTB45 (zinc finger and BTB domain containing 45)
- PXN (paxillin)
- TRUB1 (TruB pseudouridine synthase family member 1)
- RGPD8 (RANBP2 like and GRIP domain containing 8)
- GCSH (glycine cleavage system protein H)
- CFD (complement factor D)
- PNPLA7 (patatin like domain 7, lysophospholipase)
- ZNF697 (zinc finger protein 697)
- PALB2 (partner and localizer of BRCA2)
- POGZ (pogo transposable element derived with ZNF domain)
- EVI5 (ecotropic viral integration site 5)
- LOC102723564 (E3 ubiquitin-protein ligase HERC2-like)
- TEX261 (testis expressed 261)
- ACAD10 (acyl-CoA dehydrogenase family member 10)
- TPM4 (tropomyosin 4)
- MBD4 (methyl-CpG binding domain 4, DNA glycosylase)
- YWHAQ (tyrosine 3-monooxygenase/tryptophan 5-monooxygenase activation protein theta)
- GFOD2 (Gfo/Idh/MocA-like oxidoreductase domain containing 2)
- PCDH20 (protocadherin 20)
- LHFPL1 (LHFPL tetraspan subfamily member 1)
- PRDM6 (PR/SET domain 6)
- CARHSP1 (calcium regulated heat stable protein 1)
- MSANTD7 (Myb/SANT DNA binding domain containing 7)
- CCDC57 (coiled-coil domain containing 57)
- HSD17B10 (hydroxysteroid 17-beta dehydrogenase 10)
- HNRNPC (heterogeneous nuclear ribonucleoprotein C)
- SHROOM4 (shroom family member 4)
- ZSCAN12 (zinc finger and SCAN domain containing 12)
- RPL21 (ribosomal protein L21)
- ZNF189 (zinc finger protein 189)
- IL13RA1 (interleukin 13 receptor subunit alpha 1)
- GOPC (golgi associated PDZ and coiled-coil motif containing)
- RIPOR1 (RHO family interacting cell polarization regulator 1)
- TUSC1 (tumor suppressor candidate 1)
- MUC12 (mucin 12, cell surface associated)
- MRPL35 (mitochondrial ribosomal protein L35)
- PCDHGA11 (protocadherin gamma subfamily A, 11)
- INSL6 (insulin like 6)
- CLDN5 (claudin 5)
- PLD2 (phospholipase D2)
- SLC25A33 (solute carrier family 25 member 33)
- MMUT (methylmalonyl-CoA mutase)
- SORBS1 (sorbin and SH3 domain containing 1)
- ARPC2 (actin related protein 2/3 complex subunit 2)
- KRABD2 (KRAB domain containing 2)
- SRGAP2B (SLIT-ROBO Rho GTPase activating protein 2B)
- CC2D1B (coiled-coil and C2 domain containing 1B)
